# Ciclopirox_NCI-H2122

Organism: Homo sapiens
Source: Harmonizome dataset Tahoe Therapeutics Tahoe 100M Perturbation Atlas
Set type: drug perturbation
Association: gene-drug perturbation associations by differential expression of gene following drug perturbation
Measurement: gene expression by RNA-seq

Ciclopirox perturbation in NCI-H2122 cell line (Tahoe Therapeutics)

Increased expression (100):
GAPDH RIGI B2M VIM RPS6 DSCAM ZC3HAV1 ENO1 FNDC3B DCBLD2 AKAP13 PGK1 RAD51B UBC PABPC1 SOS1 NDRG1 PTK2 LRRFIP1 UBE2E2 HLA-B FAT1 RPLP0 MT2A RNF213
TMSB10 RSAD2 KMT2E NCOA3 GOLGA4 TM4SF1 RBM25 CSNK1A1 MYH9 EIF1 H3-3B RPS3 IMMP2L FNDC3A AKAP12 P4HA1 IFIT2 NFAT5 DDX17 HSP90AA1 ROBO2 KYNU IGFBP3 THSD4 TPT1
KMT2C RABGEF1 UBE2D3 NPAS2 NAP1L1 FTL IFIT3 IFIH1 TXNRD1 SERPINE1 NCOR1 SRRM2 VCL RPS24 YWHAZ CANX RPS16 IRS2 MACF1 NR3C1 FLNB LPP GNPDA1 CCL5 CDK6
BTBD9 DSPP RPL30 S100A6 HSP90AB1 LUC7L3 SLTM PTMA RPL23 SLC38A1 PHF3 ABHD2 UBR5 RPL26 OASL SLK NF1 RPLP2 HIVEP3 PPFIBP1 AFF1 ASPH RPL28 TTC3 ELF3

Decreased expression (100):
ATP2C2 CEMIP SAMD4A GRB10 MMAB ATOSA SLC24A3 ADAMTS6 MUC16 MMP1 SEMA3C PAG1 FTH1 SHB RBM47 PITPNC1 SLC5A3 STEAP4 FAM13A RAB11FIP1 ADGRB3 ITGA2 KRT17 APBB2 MAST4
MAML2 TMPRSS4 NALF1 ERO1A ABI3BP CATSPERB ZNF217 CYP3A5 COL6A3 EPB41L5 ANXA1 ABHD17C TC2N SH3PXD2A BRIP1 LAMB3 THRB SOX4 SDCBP2 ABCG1 SLC8A1 BACE2 SEPTIN10 PPP2R2C LIMCH1
CLMP HOMER1 USP3 ARHGAP27 CMIP RESF1 TAOK3 SLC6A14 TRIP11 KLF3 ZNF185 KLF5 MDM2 CD59 PRKG1 COL5A1 TJP2 SACK1A CDYL HPCAL1 GDNF TBL1X GPCPD1 MAN2A1 PLEC
SERPINB1 IRF6 IL4R TCF7L2 ARHGAP12 ERBIN LAMC2 KDM3B BAIAP2L1 USP15 SAMD5 SLC16A3 TMCC3 GLUL KDM3A EXOC6B FDPS ITGB4 ADAM28 SREK1IP1 BTG1 SLC20A2 PDPK1 GRB7 CD55
